# DE-15-GD59_1uM

Organism: Homo sapiens
Source: Harmonizome dataset NIBR DRUG-seq U2OS MoA Box Gene Expression Profiles
Set type: drug perturbation
Association: gene-drug perturbation associations by differential expression of gene following drug perturbation
Measurement: gene expression by RNA-seq

Dose=1uM (Novartis)

Increased expression (19):
UBA52 C19orf33 TIMM8B OST4 RPL36 RPL8 APRT RPL37 RPL28 RPL35 CST3 RPS9 LGALS1 PPDPF RPS11 RPS15 RPL19 FAU ROMO1

Decreased expression (1):
- ESPL1 (extra spindle pole bodies like 1, separase)
